Set: Down syndrome DOID-14250 mouse GSE39159 sample 529
Species: Mus musculus
Database: Enrichr library Disease Perturbations from GEO
Study: GSE39159
Set type: genes differentially expressed in disease samples or models against controls
Resource: http://www.ncbi.nlm.nih.gov/geo/

Up-regulated or higher (516):
4930555G01Rik, A930003A15Rik, Abca8b, Abcg2, Abhd2, Abi3bp, Acaca, Acad11, Acox1, Acss1, Actc1, Actn3, Actr6, Adamts5, Adamts6, Adgrf5, AF357355, Agrp, Ahsp, Akip1, Alg14, Alms1, Amot, Ampd3, Anapc2,
Ankmy2, Ankrd1, Antxr1, Anxa2, Anxa4, Anxa5, Ap1b1, App, Appbp2, Aqp7, Aqr, Ar, Arfgap2, Arfip1, Arhgap20, Arhgap29, Arid2, Armh4, Arpp21, Asah2, Asap1, Asb7, Aspn, Atad2b, Atf3,
Atp11c, Atp13a3, Atp1b2, Atp1b4, Atp6ap2, Atp6v1a, Atp8a1, Atxn2l, Azin1, B230307C23Rik, B230354K17Rik, B4galt6, BC002059, BC022960, BC031361, BC067074, Bgn, Bhlhb9, Bltp1, Bmal1, Bmp2k, Braf, Brwd1, C2cd2, C3ar1,
Calcrl, Camk2d, Camsap2, Casd1, Casp8, Cbl, Cblb, Ccdc122, Ccdc141, Ccdc88a, Cd68, Cd74, Cdc40, Cdc42bpa, Ceacam1, Cenpk, Cep295, Ces5a, Cfap97, Chml, Chmp1b2, Chtf8, Clk3, Clmp, Cmbl,
Cnksr1, Cnot6l, Cog1, Copg2, Cpeb2, Cpxm2, Csnk2a2, Ctnna3, Ctnnbl1, Ctns, Ctps2, Ctss, Cwc22, Cyb5r3, Cybb, Daam1, Dcaf10, Dcaf12, Ddi2, Dipk2a, Dmxl1, Dnajc1, Dnajc10, Dock7, Dph5,
Drg2, Dstn, Dus2, Eda2r, Edrf1, Ehd4, Eif1ad7, Eif2ak2, Elk4, Elmod2, Elp3, Emcn, Enkur, Ep300, Esrrb, Extl3, Fam13a, Fam234a, Fap, Fbxo31, Fchsd2, Flnc, Fmo2, Fn1, Fndc1,
Fry, Fsd1l, Fv1, Fyn, Fzd10os, Galnt7, Gbf1, Gca, Gch1, Get1, Gimap6, Gm10825, Gm20747, Gm20806, Gm20809, Gm20815, Gm20831, Gm20852, Gm20854, Gm20865, Gm20917, Gm3579, Golga2, Golim4, Gprasp1,
Gprc5b, Grn, Gtf2e2, Gtf3c3, Gulp1, Gusb, H2-Aa, H2-Ea, H2ac6, Hacd3, Hbegf, Hcfc2, Hdac3, Hectd2, Hexa, Hmgb2, Cpd, Hoxc4, Hoxd10, Hoxd8, Hpgd, Hspa13, Idi1, Ifi203, Ifnar2,
Igf1r, Igfbp5, Igkv4-55, Il1r1, Il2rg, Ing3, Inpp1, Rif1, Ints3, Ints4, Irak1bp1, Irgm2, Itsn1, Jam2, Kat6a, Kazald1, Kbtbd7, Kdm4c, Kdr, Kif18a, Klhl12, Klhl28, Klhl34, Klhl6, Klk1b22,
Kpna1, Lama4, Lamc1, Lclat1, Lcorl, Lemd3, Lepr, Lilrb4b, Lix1l, Lpcat3, Lrig2, Lrrc41, Lta4h, Ltn1, Lum, Lyrm7, Man2a1, Maoa, Map1b, Mapre2, Marchf7, Marchf8, Mcm6, Me2, Med27,
Meox2, Mettl21e, Mettl4, Mfsd6, Mgat4a, Mir103-2, Mir1839, Mlxip, Mmrn2, Morc3, Mpdz, Mpp7, Ms4a6c, Msantd5f6, Msn, Mss51, Mt2, Mtmr12, Mtpap, Mup6, Mustn1, Myef2, Myh10, Myh3, Myh4,
Myh8, Myl6b, Myo1e, Myo9a, Myom2, Naf1, Nbeal1, Nectin3, Nek1, Nf1, Nfat5, Niban1, Nmt2, Nop58, Nova1, Npnt, Nprl2, Nsd2, Ntaq1, Numb, Nxf1, Ociad2, Ocrl, Odf2l, Ogfod1,
Opn1mw, Or1j15, Or4f53, Or51g1, Or52a5, Or5p6, Or6c208, Osbpl8, Oser1, Otud4, P2ry2, Pak2, Pam, Parn, Pcdhb9, Pcgf6, Pde10a, Pde3b, Pdgfra, Peg3, Pex3, Pggt1b, Phtf1os, Pak1, Plekha3,
Pls3, Pogz, Polh, Rbp4, Postn, Ppbp, Ppfibp1, Ppic, Ppme1, Ppp2r3c, Ppwd1, Prex2, Prkca, Prkd1, Prkx, Pros1, Prpsap1, Psmf1, Pttg1, Qars1, Rab3gap2, Rad9b, Ranbp10, Rapgef6, Rarb,
Rassf9, Rb1, Rel, Relch, Rhbdd1, Rhobtb3, Rhoc, Ric1, Riok1, Rnf115, Rnf170, Rnf217, Rp1, Rp2, Rpl26, Rrad, Rras2, Rsbn1, Rspry1, Rwdd2b, S100a4, Samd9l, Sat1, Scaf8, Scg3,
Scpep1, Sdc2, Sde2, Sec23a, Sec23ip, Seh1l, Sel1l, Sema3c, Serpinb1a, Serpinb6b, Sesn1, Sestd1, Sfxn4, Sgk3, Sh2d4a, Sim2, Skap2, Slc16a6, Slc24a2, Mup1, Slc25a36, Slc38a1, Slc38a4, Slc39a10, Slc72a1,
Slk, Sln, Smpd2, Snx24, Snx25, Snx27, Snx6, Snx7, Soat1, Sort1, Sos1, Sp140, Spmip3, Ssty1, Ssty2, Stam2, Stk4, Suco, Supt20, Sv2b, Svs3b, Tada2a, Taf1, Taf1b, Taf2,
Tbc1d1, Tcf12, Tdrkh, Tead4, Tecrl, Tet2, Tgds, Tiam2, Timp1, Tlr4, Tm9sf4, Tmc7, Tmem161b, Tmem171, Tmem41b, Tmod1, Tmod3, Tmx1, Tnfrsf12a, Tnfsf10, Tnik, Tnpo1, Tnrc6a, Togaram1, Tppp3,
Tpst1, Tram1, Trappc10, Trappc11, Trdmt1, Trim16, Trp53, Tspan12, Tspan6, Tsr1, Ttc27, Ttc3, Ttc39c, Ttll1, Tug1, Tyw5, Uba6, Ube2o, Uchl1, Ucp3, Uggt1, Umps, Usp1, Usp28, Usp40,
Utrn, Uvrag, Vcl, Vgll3, Vmn1r225, Vps26c, Vsig4, Washc4, Wdr11, Wdr45b, Wdr5b, Wdr77, Wsb1, Xirp1, Xlr3b, Xlr4c, Yipf1, Ykt6, Ypel2, Zbtb35, Zc3h11a, Zc3h7a, Zcchc8, Zdhhc21, Zfc3h1,
Zfp119b, Zfp141, Pex1, Zfp280c, Zfp317, Zfp318, Zfp322a, Zfp35, Zfp445, Zfp566, Zfp617, Zfp763, Zfp975, Zfp991, Zfyve16, Zhx2

Down-regulated or lower (84):
1500002F19Rik 1700020L13Rik 1700071K01Rik 4930466F19Rik Amigo3 Atp1a3 Btg2 Cabp4 Cd2 Cd3d Ciart Ctxn3 D230041D01Rik Dact3 Dbp Dhrs7c Dkk2 Dnd1 Drd1 E130304I02Rik Egr1 Fah G0s2 Gm15455 Gm4553
Gm9785 Hbq1b Hmga1 Ier2 Ifi205 Igflr1 Iigp1b Il20rb Krtap10-22 Krtap5-3 Krtap5-4 Krtap9-3 Ldlrad1 Lrrc4b Mettl23 Mir199a-1 Mir207 Mir29c Mir326 Mir346 Mir680-3 Mir99a Msrb1 Or10am5 Or14j10
Or2ak7 Or6c65 Or8b43 Pdp1 Prg2 Prr15 Prss53 Rem1 Rln3 Rnu2-10 Rny3 Ror2 Scand1 Sgk1 Sigmar1 Slc36a1 Slc38a6 Snora23 Snord118 Snord14d Snord15b Snord33 Snord3b4 Snord82 Sv2c
Tesc Tgif2 Tirap Tk2 Tlcd4 Tnfaip8l2 Usp17ld Zfp950 Zfp971
